# BRD-A10188456_-666_HT29_6.0_h_10.0_um

Organism: Homo sapiens
Source: Harmonizome dataset LINCS L1000 CMAP Signatures of Differentially Expressed Genes for Small Molecules
Set type: small molecule perturbation
Association: gene-small molecule associations by differential expression of gene following small molecule perturbation
Measurement: gene expression by L1000 assay

Increased expression (11):
P4HTM F12 EFNB2 SERPINE2 EPCAM LTBP3 GPX3 HMGCS1 CD59 IGFBP6 INSIG1

Decreased expression (22):
MN1, PPOX, HTRA1, HOXD1, ANOS1, LMO3, SNAI2, MX1, HLA-DQB1, SELENBP1, HLA-DQA1, APBB2, 1060P11.3, ASPN, DKK3, CYP4B1, FGL2, NUAK1, SULF1, ACKR3, IFI44, THBS2
